Organism: Homo sapiens
Source: Enrichr library Sciplex Drug Perturbation Signatures 2025
Set type: genes differentially expressed after treatment with a drug or compound
Resource: https://jaspar.elixir.no/

Up-regulated or higher (500):
ELF2, PRKRIP1, CORO1C, TEX15, USP20, RPS8, E2F6, PARVB, SLC25A16, CPSF4, RNF43, WAPL, PSMD5, USP14, RRM1, SPNS1, PLXNB2, CORO2A, UBE2G2, BRD4, ASXL2, COG5, RANBP2, LIMS1, HMBOX1,
GIT2, MTHFD1, TMEM164, RAP1GDS1, SEC24D, TUBA1C, ACVR1, MAD1L1, ZMYM2, SLC25A37, DENND1A, GAD1, TANGO6, EYA3, MAP2K5, NQO2, TRA2A, AHI1, KIAA0319L, P2RX1, CNTNAP2, ADAMTS14, LRBA, SLX4IP, BDP1,
GTF2IRD2B, NIPBL, GFOD1, WSB2, HELZ, GABBR1, RPTOR, SLC38A1, KNL1, ANKLE2, DDIT3, MYH10, INTS6, CEP250, BCLAF1, TIMM17A, CEP57L1, MRPL24, RLF, PRAME, KANTR, ANKRD17, SOAT2, MTIF2, IDE,
CERS6, ATF7IP2, PHACTR2, CSMD1, EEA1, AK1, ACBD6, NDUFB11, EXOC6B, ZNF611, PPP6R3, SENP6, ELAVL1, PCDH9, RBBP5, EHBP1, RPLP0, PPP1R9B, UBE2B, IBTK, RPS16, BRIP1, WARS1, HDAC4, KIF13A,
ANO10, BAZ1A, CAAP1, RPL4, ZEB1, KATNIP, MBTD1, ATOSA, CNTN5, POLK, GRB10, PSTPIP2, PPM1E, STAT5B, VKORC1L1, ZFYVE28, ERI1, USP7, ABHD18, PRELID2, OSBPL3, WDR43, GDA, CCDC14, SCAMP2,
RSRC1, CLIC4, BABAM2, GIGYF2, SEMA3A, TRIM33, CKAP2L, SLC25A15, LNPEP, TMEM38B, SSBP3, FUBP3, FBXO42, NECTIN2, ZCCHC7, NUSAP1, WASL, SON, SUMF1, NDC80, KRIT1, PPP1R12A, SMG6, AAMDC, EPB41,
WASHC4, RPS19, SIL1, EXPH5, CNOT4, XRN1, NBAS, GTF2H1, DDOST, ARID3A, MRPS25, FUCA2, POLH, RICTOR, TRIT1, RSRP1, LATS1, EPRS1, MAP4K3, UBE3A, AIG1, FBXO38, GSE1, STXBP5, REV3L,
TRIM66, CHST11, DIPK1A, MASTL, OSTC, PIK3CB, CAMK2G, EZR, GTF2I, ITGAV, TAOK3, UQCRH, UTP20, NAT10, SLC44A5, YIF1B, STT3A, MUSK, BAG6, EML2, CLIP2, SFMBT2, UBAP2, PLEKHA2, DLGAP3,
PIEZO1, GALNT15, CD63, XPO5, MAVS, NCAPD2, RMDN3, ANKFY1, CDK5RAP2, ASAP1, MYL4, PKP4, GTF2IRD1, DMD, DIAPH3, ZFR, MEF2C, CCNY, VPS51, CMC1, VAPA, HBA1, HERC4, SRP54, GAPDH,
PTPN4, CASP8AP2, SEC24A, CMC4, UBR3, TANGO2, RNF217, MPG, SND1, MTCL2, RABEP2, HMOX2, ARHGAP24, TPR, ORC3, PCCA, NEDD4, UBE3C, ZNF644, KMT2C, PLOD3, MYO18A, PKNOX1, SLC35B4, NUP62,
PHLPP1, PHC3, TERF1, PPP6C, GOPC, RIOK3, SPRED2, TNFAIP8, MARCKSL1, NR6A1, ABL1, EEF2, PRPF40A, RTN3, NFE2L2, LTBP1, NR3C1, IL16, BAZ2A, CRK, ZDHHC14, KPNA6, STK24, TRANK1, SERPINB6,
GMPR, MLLT10, TPX2, CCDC91, ANAPC1, RRAS2, ATF5, RAB10, GOLM2, OXCT1, NUP98, HIPK2, GON4L, VARS1, TMEM131, IQCB1, ST3GAL2, GNAQ, ARID1A, NFATC3, NIBAN1, CTPS2, HS3ST3A1, ATXN3, TMEM131L,
KCNQ5, SLC25A12, MKI67, FCHSD2, KDM5B, GOLGB1, ANKRD27, PTPRJ, RPL3, LBR, PKN1, MRPL37, LTN1, WDFY3, CAPZB, CEP170, FAM120B, LMNA, SELENOI, ZNF367, IARS1, SCAPER, SLC2A1, BACH2, MSI2,
RREB1, YWHAG, DESI2, RBM33, MACF1, ARF1, INTS6L, GALNT1, UBE2E3, ZKSCAN1, SLC2A13, MCF2L2, SNAP29, SAMHD1, LSM14A, CENPK, AGAP1, RPLP2, DCAF13, CYRIB, SOS2, PDIA5, GLCCI1, ARHGAP11B, GDNF,
RAB12, ZNF124, METAP2, LMTK2, CCDC150, SRPK1, ATG5, RASA2, ASCC3, POLE, CLASP2, DCP2, DENND4C, MAPKAPK2, RHEB, FKBP5, PACRGL, PEAK1, MTHFR, NDST1, TSEN2, NUDT4, UBE2E1, APPBP2, RPL19,
HEATR1, CDC14A, ZNF43, IGF2BP3, DENR, DDX10, GPN2, AHNAK, CALN1, NAALADL2, HSP90B1, CMSS1, SSBP4, SMURF1, RGS20, ARAP3, PRDM2, HIP1, RPL31, UBE2D2, DNPEP, ARMC6, COPA, VPS13B, C2CD3,
SDCCAG8, DNAH14, BICD1, CCNT1, PRIM2, MAP2K7, R3HDM2, JARID2, GAB2, ZNF791, ABCC1, THADA, CCT4, PDSS2, VPS45, JMY, NF1, KIF13B, ACTR3C, NSRP1, TOP6BL, NGLY1, POLA1, SPC25, HAUS6,
SPIDR, CCDC12, DLG1, KLHL22, SLC25A43, RHBDD1, NUP214, KDM2A, ITGA5, ACAP2, NEMF, IGF2BP1, CALU, SMYD2, MBOAT1, KYNU, TP53, ETFA, OXSR1, SLC22A23, NPLOC4, TTLL3, WDR4, EIF4G3, PEX14,
ANKS1A, PIGL, ITPKC, NOL4L, CNTROB, YARS1, RERE, CENPP, NBPF11, DARS1, CRADD, NARS1, ADAMTSL4, GABRG3, GALK2, CCDC88A, DTL, MDH2, CD2AP, TNPO3, XPO1, ATAD5, TMEM217, USP33, SMC4,
EVI5, MAPK8, FCHO1, SEC24C, TCF7L2, NCAM2, RABGAP1L, CENPE, NAP1L1, SMC5, NSMAF, ESYT1, LRRC58, ST7L, CLSPN, SUSD1, GRB2, HMGCS1, HDAC2, TTC27, MELK, PPCDC, NR2F2, ADAM10, FARS2

Down-regulated or lower (499):
ZNF121, SMARCA2, MSN, DENND5A, NUDC, PPP2R2D, PPM1D, CREBBP, METTL8, FDFT1, COMMD10, HERC1, ELL2, PIGN, NOP56, LSG1, NRDC, KLHDC4, TMEM116, ZDHHC17, KYAT3, RCC2, TFRC, SPTA1, CTBP2,
POM121C, ARID4B, CEP83, RNF24, UBAC1, UCHL5, EVL, YES1, RPL35, CLASP1, VPS13A, NUP42, MYO3B, EP300, ADGRV1, FTH1, KDELR1, CCDC93, PAIP2, PHF3, FAM135A, KAT6A, IGBP1, USP42, CDC27,
GATAD2B, RSL1D1, AHCYL1, RFWD3, SLC39A9, RHOH, BRD2, EIF4E, TIMM23, MADD, PIP5K1C, SNX13, FAF2, HIC2, P4HB, TMEM245, ATP1B3, RC3H1, RNASEH1, TBL1XR1, RBM14-RBM4, POLR1B, MAP3K2, SMC3, MTDH,
SEH1L, RAPGEF2, ZBTB38, LDLR, AFF4, JMJD1C, PAFAH1B1, PUM2, NAPG, ZNF518A, KRT8, VMP1, USP8, WDR45, RPL7L1, CTSL, RMI1, PKIB, KMT2E, CDC42BPA, PRKCB, UBAC2, HSP90AA1, RFX2, FBXO11,
CRTC3, SREBF2, SCAP, PGRMC2, KHDC4, RIC1, RAB3GAP1, SLC16A1, AKAP11, TMEM65, RBMX, KATNBL1, TBP, NKTR, ZBTB20, RPLP1, LARS1, HACD3, HSPA5, SCARB1, EXOSC10, KIF2A, PLCD1, RPL30, RPL38,
DNAJC10, PCDHB16, PDXK, CSE1L, DOCK11, DSG2, NUFIP2, MKNK2, ENOX2, CELF2, MDN1, RANBP1, ST8SIA6, G3BP1, CTDSPL, UBR5, MIA3, CEP350, CLCN3, PHYKPL, ZFP36L2, CEP85, ANP32B, TAF3, GOLGA4,
RPS13, DYNC1H1, EXT1, SLC6A6, YIPF4, ZNF146, RSL24D1, CRPPA, KHSRP, CANX, SLMAP, EIF4G2, SORBS1, EIF4EBP1, PARN, TNKS2, ATG10, PPP6R2, KMT5B, TMEM50B, CDK6, PLIN3, FTL, LRIF1, ST3GAL1,
PTBP2, PRMT9, PAK1IP1, TNRC6B, PRKCA, STON2, ITFG2, USP9X, PPP1CA, BCL6, RC3H2, UBE2L3, BMPR1A, RUFY2, MARK3, TFG, DNAJC16, CHD4, CSNK2A2, TTC3, KMT5A, GBE1, BICRAL, PRMT2, CLIP1,
CFDP1, RPL18, RBM6, PITPNB, RPL6, CAVIN1, RAD51B, RHAG, ABCE1, SOX6, RPL29, SAMSN1, FAM20B, UCK2, TAC4, CCM2, QSER1, TEAD1, LRP12, MICU1, MAPKAP1, ABHD2, SAMD4A, MDM2, SCD,
HLCS, ALG13, LIN9, CFAP161, USP32, BRAF, CC2D1A, STAG2, RAB7A, CAPRIN1, PLEKHM2, COMT, TXNRD2, DCHS2, RSKR, ARL15, ATP2A3, MSH2, SQLE, DYM, SLC25A17, PIP4K2A, ASPM, TIMP1, MARCHF6,
BCAT1, USP15, GPBP1L1, WRN, TUBA1B, PSMA1, FOXK2, NUP160, RNF111, AP2M1, BIN3, NALF1, RHOT1, ARPC1B, SENP7, PCNX4, SMAD2, TFR2, PTH2R, LCORL, PBRM1, PLCL1, KLHL8, TLN1, DNAJC3,
PLEKHA5, ARHGAP21, AGPAT3, IPO7, KDM4B, DNAJC2, VCL, ATP2A2, GFPT1, EIF2S3, KDM5A, VHL, SEPTIN7, SRSF4, GPATCH4, PUDP, MBOAT7, CDC42SE1, KLHDC10, HNRNPC, RSF1, EXOC1, PIP5K1B, PPIL2, NSD1,
VPS72, THEM4, EMSY, RAB31, DHX30, USP6NL, UBQLN1, SHLD2, SASS6, BZW2, FRYL, STRN3, MED27, MBNL1, RAB27A, ZFC3H1, SSBP2, MXI1, IFNAR1, ANK1, TTC7B, HNRNPR, AGL, HBG2, KIF20B,
MACO1, MCM4, PDIA6, MOB1B, LRRC8B, RTN4, RSRC2, ANKRD12, PRRC2C, PMEPA1, RABEP1, LMBR1, CYBA, SEC61A1, NEK1, DPP8, SIPA1L1, PDE4D, H2BC8, MYCBP2, ITPRID2, WWOX, GAK, PARD6B, SMAD6,
GLG1, PTGES3, SLC39A11, STAT3, EIF5AL1, HOMER1, PIK3R4, MAN2A1, DHFR, CFH, NFAT5, CUL4A, CTSD, STRBP, AFF1, TMC6, ENO1, PTGES2, HMGA1, SUCLG2, LIN28B, RPL28, MICU2, FOXJ3, SLC20A1,
NAA50, TRAPPC8, KPNA1, MCU, FBXO17, NFIA, NOL9, SMARCC1, PUM3, CASC3, LARP4B, TNFRSF1B, SMAGP, MYB, SCFD2, SYCP2, AHCTF1, ZC3HC1, UVRAG, BMPR2, CAPNS1, BCR, GART, ZCCHC24, IGF1R,
ZNRF1, BCAP29, RPS17, CBX3, VEZT, RUFY1, SACK1A, NSUN2, UFD1, NMU, ATP2C1, SAFB2, SUPT3H, LRRFIP2, TMOD1, SRRM1, TBC1D14, HDAC8, ZBTB7A, FNBP1, CPED1, ANXA1, RBM28, ACTN4, IP6K2,
LRP6, HSPA9, BAZ2B, SLC20A2, ANAPC5, ATP1A4, MEIS2, NSD2, RORA, ZFAND3, GSK3B, TNPO2, TM9SF4, CBX5, MBD5, KMT2A, AKAP8L, ASXL1, SMYD3, VTI1A, UBE2R2, BMP2K, SCAI, PDLIM5, CAPN2,
TXNRD1, KDM2B, RAB8B, TEX2, ATXN7L1, METTL16, SEC63, NUP210, H2AZ2, EIF4G1, UPF3B, QRICH1, DHX15, FAM13B, PRDX1, KIF18B, NUP43, SYNJ2, GPCPD1, IQGAP1, SOS1, TENT2, EIF1, ZNF800, LTAP1,
SPTBN1, ARHGDIA, ST6GAL1, TMEM41B, SINHCAF, CARD11, SS18L1, RABEPK, CYBRD1, LARP1, RMND5B, NUP107, TUBB, SRRM2, ANKRD26, PDPK1, CDYL, TOP1, POTEF, RUVBL2, FHIT, VASP, DDX42, XRRA1

Gene list: K562 RUCAPARIB 1ΜM 24H
